Genes Common In Microglia And Neurons PMID24316888
Mus musculus, Enrichr library HDSigDB Mouse 2021

Study: PMID:24316888
Set type: gene signatures collected for Huntington's disease research
Resource: https://www.hdinhd.org/

Genes (14):
Mef2c, Npnt, Myo1b, Mef2a, Cd34, Rtn4rl1, Slc7a8, Basp1, Rgmb, Tanc2, Rtn1, Khdrbs3, Syngr1, Asph
